Organism: Homo sapiens
Source: KnockTF
Method: differential expression after knockdown or knockout of a transcription factor or cofactor; direction is not given

Most changed genes, in the source's order (500):
RYR1, PKHD1L1, TRIM7, CD81, CACNA1F, PNMA2, KCNN4, SPP1, NRSN1, VXN, ALLC, LBP, MUSTN1, CYP39A1, BMPER, NPPB, REEP1, RASGEF1B, RNF150, SIGLEC14, PTPRE, GOLGA6B, RTN4RL2, GRIP1, FBLN2,
ANKDD1A, SNX15, ARHGAP22, PEDS1-UBE2V1, TP53AIP1, CMKLR1, HYAL4, TMEM132B, SHISA4, PBX1, SELENOV, HTRA1, GAST, DNAI4, ATP2C2, CITED1, GARIN5B, ERC2, CYP2E1, RGPD1, ETV2, RNF112, CAMK2B, GREM2, MGLL,
GRIK5, MED12L, EPHB3, DACT3, CYRIA, GOLGA6A, EGFL7, CD33, WIPF1, CYP17A1, MAP3K12, PLVAP, KNDC1, CLVS1, ELMO1, CD79B, REM2, HDAC9, COL17A1, IPCEF1, SULT2B1, NFATC1, PLCE1, ENPP6, KRT15,
DUOX2, FRMPD2, KRTAP3-1, BCL2A1, FSTL5, USH1C, LAMP3, SIGLEC1, HCN2, IL2RB, P2RX1, PRR7, PDGFRA, CPM, TSGA10IP, MYLK2, ARHGAP30, ULBP1, METRNL, AGPAT2, APLP1, SNPH, PDZRN3, MDFIC, IGFN1,
SULT1C5P, RGS17, MYOF, DISP2, SELL, PAX6, TMEM121, DCT, GALNT12, TINAG, PDILT, DSG4, B3GNT8, EYS, OCLM, GLTPD2, KEL, ENHO, ATP6V1G2, ALDH3A1, C8G, ANKRD1, NRCAM, ABCC3, MYLK3,
TUBA4B, CHST6, RAET1K, C1orf54, RUNDC3A, NR0B2, SEMA4A, CYP24A1, TG, HOXA2, UNC5A, PDZD2, VWA5B2, SCN2B, IL31RA, GFI1B, CXCR2, LY6G5C, HEY1, DPM3, TDRD12, WT1, ATP1A2, MYO1G, SPATA31H1,
ZNF541, PCNX2, GDNF, KPNA7, ZNF628, SLC6A13, TGM4, CIMAP1B, SLC7A10, COXFA4L2, ARG1, PTPN7, RGR, AQP12B, RFPL4A, SEPTIN4, H2AC15, ADORA1, PGBD3, HBQ1, MYL11, LIME1, RTBDN, CYTH4, ZNF423,
ODAD1, OTOF, ELOVL4, CD274, FLRT1, SLC25A47, SLC16A12, CLDN3, HJV, MCTP1, CGB7, FLJ41941, RTL9, MCAM, LRP3, FAM181A, MYH7, HAO2, LAPTM5, TECTB, SSBP2, CLDN14, TMEM86A, COL13A1, LBH,
STRC, ADCY4, LRRC36, MFAP3L, NEURL1B, COL14A1, HLA-DOA, PPIL6, CFAP263, TEX14, LYSMD2, SLC17A8, STPG3, ARHGEF33, C9orf152, PLA2G2A, HP, SCAND1, KRT23, CASQ1, FEZ1, GCM1, SLC6A16, KCNN2, JSRP1,
HMOX1, RAB43, PAPLN, COL21A1, FAM194C, IRF4, TRIM54, C20orf144, COL3A1, CTAGE10P, CTAGE1, ZNF630, CALR3, DGCR5, TRAPPC5, IP6K3, PHLDA2, OLFML2A, SMPX, ADD2, CD36, TMEM156, PAGE2B, BEST1, PDLIM2,
RAB25, PCDHGB5, DLK2, SYT11, DAPK2, CALCRL, GSTM1, ARL4C, DGKH, APC2, IL33R, CLCNKA, DNM3, LOC401242, CYB5R2, HSPB8, ZMYND12, AQP3, KRTAP5-9, OTUD3, SLC13A4, SOD3, PARVB, INHA, FUZ,
GALNT7, P2RX3, RND3, CFAP251, MYEOV, S100A2, RPLP0P2, FANK1, TPD52L1, MYCBPAP, SLC34A3, ABHD8, SULF2, MYBPC1, ABHD1, HSD17B3, CCL20, NDRG4, CARINH, NHLRC4, FLACC1, VDR, SLC25A27, RASSF5, ALOX5,
MYBPC2, KCNH4, TMOD2, MIP, ANKRD53, NPHS1, RBPMS2, JAKMIP3, HBG2, LGALS3, PLA2G4C, STAB1, ATP5F1EP2, HES4, OXTR, TLE2, MLPH, FXYD3, KBTBD8, ATP6V1C2, ANO5, NSUN7, MEG3, SERPINE1, CCDC136,
KIF5C, FBXO32, CNTD1, VWA5A, CLEC4A, POM121L9P, SLC45A3, SLC1A7, NKAIN2, MMEL1, RAB15, TMEM198, POTEE, SNAI2, FGF9, FGF21, ARHGDIB, KCNQ4, SLAMF9, SLC26A8, RPS6KL1, GAS6, H2BC6, LAMA3, DKKL1,
PDE8B, A1BG, STON1, LOC389332, TNFRSF13C, MT1G, TANC1, LCK, GFAP, SLC12A8, ETV1, DNM1, DPYD, PSD2, CENATAC, RASSF8, NKAIN1, PCSK5, ADCY10, B3GNT4, FAM53A, ENDOD1, HTR3B, TLCD2, TMEM150C,
ODAD3, CACNB4, CRYAB, TAL1, PYGM, BNIPL, SH2D5, CHRNA2, ANKRD18A, NEK5, SEL1L3, GGT5, MMP2, GJC2, TNS1, DNAJB5, STMN3, ZSCAN4, PRKAR2B, RTN4R, FOXP3, EPB41L3, PLCB4, DLX5, APBA1,
TSPAN11, NPR3, PLCD4, DLGAP3, PRG4, TSKS, GAD1, KLHDC7B, FIBCD1, MICAL2, FGF2, PDX1, TRIM55, SLC45A1, IL15, MACC1, C16orf54, RASA3, VGLL3, LOC100128164, PTPRVP, FOXD1, RAVER1, IGFBP1, TPRN,
ZNF540, PGC, IL18, AGAP5, TNNT1, NEU4, CREB5, RPL13AP20, PIK3R3, FBN1, VSIR, CPT1A, AGXT, FRMD1, TAFA5, SPINK1, PPARGC1B, EMX1, THSD1, SIVA1, LGALS2, PLXNC1, GRB14, CNIH3, PPP1R16A,
CCDC85B, TFAP2E, PRSS8, GATA1, BIN2, SHROOM4, PDGFD, HOXC10, SATB1, PAK4, H2AC19, DUSP15, RGPD3, TMC4, KRT80, ACP5, ARHGAP8, STBD1, TGFB2, TBC1D30, MMP7, LRRK1, BMS1P4, DSC3, DNMT3L,
C9orf153, ANKK1, SYCE2, ZNF880, IL21R, VILL, CDHR5, TTYH3, HOXC8, ATP6V0A4, FUT5, CNGA4, CAND2, NOTCH1, OTOA, STOX2, NAALADL2, HAL, SCN1A, DENND3, ARHGAP26, SCYL1, CHST13, LRRC24, PAPSS2

Perturbed factor: TAF15 (DataSet_02_106)
